Gene set: Up-regulated Soluble Proteins In Cerebellum Of 8 Wk R6/2 Mice PXD004973
Species: Homo sapiens
Database: Enrichr library HDSigDB Human 2021
Set type: gene signatures collected for Huntington's disease research
Resource: https://www.hdinhd.org/

Genes (328):
SYN2 PPM1G PTBP1 SLC25A4 DKC1 CNTNAP3B RPL13A ANKRD44 POMGNT1 PLA2G4E CCT4 RASAL3 MTHFS YLPM1 PTPMT1 PIK3CA CDK7 DGKE BCHE COX6C PRKCB CDH7 MAOB CPTP SACS
ELP4 DNAJC7 SV2A CDKN2AIP SLC18A2 CLIP3 SUCLA2 HSPA12B VTA1 MT-CO2 SLC27A1 GLRX3 C1GALT1C1 FOXN3 SGCD FETUB BARHL2 SNCAIP SCN1A SLC35A2 RPL12 RPL23 XPNPEP1 FXYD1 SYNPR
UBLCP1 RABGGTA LILRA6 SLC1A2 COQ8A SMCR8 GCSH GRIA1 CNOT7 CDK17 SS18 DPY30 TEKT3 RPL38 UPF1 LILRB5 AFG2A SNTA1 SNRPN SLC4A7 DSTN TALDO1 RMP64 EXOSC6 MOB2
SNRPB CSTF2T TANGO6 TXNRD1 EMC3 MAP3K20 SOX18 CAMK2D SLC33A1 SSB OGA YIPF1 CD14 KCTD6 CSNK2A2 EIF5 XPOT PSME1 RPL24 ZC3H15 HK1 IQCB1 NCAPG MRPS10 VAT1
SLC17A5 PFDN6 POU3F1 ANKRD29 SLC7A2 COL6A3 WNK4 PLP1 LAMP2 L2HGDH DENR BZW2 MOSPD2 LILRA1 CPQ CABLES2 OLA1 ARL4C DEF6 COIL CMTM5 KBTBD4 DPEP1 DDX23 DECR1
RAPGEF3 WNK1 CMPK1 SERPIND1 COASY RPL7 DMAC2L DCPH1 SIRT4 HAPLN2 APOL4 SCD PRPSAP2 DHRS4L1 SCAF8 LILRA3 FZD1 MTARC2 PACSIN3 TRIP12 IFT46 ANPEP STK26 USP12 UQCR11
NDUFAF4 MST1R NMNAT3 CUL5 PARVA CNPY3 PHKA1 MAD2L1BP KATNAL2 LDHA ACSL1 DHX38 CDH20 EIF1AD COPA ST13 DHRS4L2 CORO2B LILRA4 STX18 MPC2 ABCB7 KATNAL1 CETN3 TOMM34
ANKMY2 ELOB OSBPL8 CRAT THEM4 ST13P5 POLL RUVBL1 KCNJ3 PLXNA3 MED13 PAK2 USP47 UBL3 DNAL1 LILRA2 CMTR1 CACFD1 YARS1 ADCY2 CTNNBL1 MYOM1 PPID CDK15 CYFIP1
NUP160 RPL7A TOP2B ATXN10 OPALIN RPL31 SNURF UAP1L1 UBAC2 NDUFS5 NEDD4 VPS35 PRKDC TIMM50 RFTN2 ACAA1 COPS5 PML PTEN LILRB2 CNTNAP3 PRDX1 THUMPD1 GPX7 SEC23B
CDKL1 LDAH ST13P4 EIF2A ECH1 SIK2 CDADC1 HPRT1 CP KLHDC7A METAP2 GIT2 SNRPD3 SURF1 RNF103-CHMP3 RANGAP1 LILRB1 PABPC1L APOL3 ITFG1 OTOF WDR45B KRT222 MRPL21 CFAP20
NELFCD KARS1 ADCY4 ATP5MJ DDI2 TTPA CDC73 ITGA9 ABCA9 SYNCRIP APOL2 TBC1D15 RPS2 GCLC MAML2 PACRG LRFN2 ALDH3A2 H1-5 FGF1 MOXD1 SRP14 TFPT GOLPH3 PRKD3
ODAD2 APOL1 SEPTIN5 RNPC3 LRIG1 HNRNPA0 ILK DHRS4 TIMM44 RPS10 INTS7 GABRD LRP5 RMDN1 CERT1 RAPGEF4 HARS1 ARCN1 EXOSC5 EIF2S1 AFG1L CHMP3 GGACT PRADC1 PRRC2C
ATP6AP2 SQOR BCAS3 KIT SOX9 H1-3 DDX24 PLCB4 GRIA4 ARHGAP27 MRPL20 CYP2J2 ALDH8A1 AGPAT3 TTC38 DBT HEXB NUCLEOLIN CNTNAP3C LANCL2 SAE1 EFNB1 SCYL2 DLGAP1 MRPS33
MTERF1 UQCC1 RBM26
